# Lead (II) Acetate-600 mg/kg in Saline-Rat-Kidney-3d

Organism: Rattus norvegicus
Source: Enrichr library DrugMatrix
Set type: genes differentially expressed in rat or human cells and tissues after a compound
Resource: https://ntp.niehs.nih.gov/drugmatrix/

Up-regulated or higher (318):
Abca2, Abcc2, Abcc4, Acadm, Acsl4, Acsm2, Actl6a, Adam15, Adi1, Akr1b15, Akr7a3, Akt2, Ammecr1l, Ankmy2, Anxa1, Apeh, Apoe, Arl8a, Aspg, Atp1b1, Atp5f1d, Atp5pb, Atp6ap2, Atp6v0b, Atp6v1c1,
Babam2, Baz1b, Bcas2, Bet1, Bloc1s2, Bzw1, C13h1orf116, C17h6orf62-ps1, C18h18orf32, C1h11orf58, C1qbp, C1qc, C5h1orf210, Canx, Ccdc12, Ccl2, Ccl5, Ccl6, Cd44, Cd63, Cdc42, Cdk1, Ces1c, Ciapin1, Ckap5,
Clk4, Clns1a, Clta, Cltrn, Cnot9, Cnppd1, Cnpy3, Coa5, Col18a1, Cops4, Cops9, Coq7, Cox14, Cox7a2l, Cpt1a, Ctsd, Ctsf, Ctss, Cul3, Cxcl10, Cxcl11, Cyp4a8, Dao, Dcn, Dctpp1,
Ddi2, Ddx6, Degs1, Dohh, Dusp7, Eif2s3, Eif3g, Eif5, Emc10, Entpd4, Ephx1, Eps8, Fam98a, Fcf1, Flna, Fmo1, Folr1, Fth1, G0s2, G6pd, Gadd45gip1, Gars1, Gatm, Git2, Glmp,
Gpnmb, Gprc5c, Gpx2, Grpel1, Gsta2, Gstm1, Gsta3, Gstp1, Gstt3, Hadh, Hao2, Haus4, Havcr1, Hbp1, Higd2a, Hikeshi, Hmgb1, Hmgb2, Hmgn3, Hnrnpa1, Hoga1, Hprt1, Hspa8, Iah1, Id3, Idh3g,
Ints14, Itm2c, Itpa, Ivns1abp, Jade1, Kansl1l, Kansl2, Kat2b, Kcna2, Kgd4, Kifc1, Klc4, Pnp, Lage3, Lamtor1, Laptm4b, Lcn2, Ldha, Lig1, Limd2, LOC685548, Lrpap1, Lrrc42, Lsp1, Lyz2,
Macroh2a1, Maf, Maf1, Manba, Marchf6, Mat2b, Mgp, Mrpl17, Mrpl28, Mrps25, Msl2, Mtarc2, Mtch2, Mtmr11, Mtpn, Nap1l1, Nap1l4, Naxe, Ncr1, Ndufb11, Ndufs6, Nedd4, Nedd8, Nfe2l2, Cbfb,
Nipsnap1, Npc2, Npm1, Nqo1, Nudt21, Numa1, Oasl, P4hb, Parl, Pbld1, Pck1, Pdlim4, Pef1, Pfdn1, Pgrmc1, Phb2, Pip4p1, Plbd2, Plk2, Pnpla2, Pnrc2, Pole4, Polr1h, Polr2g, Ppp1ca,
Ppp1cb, Ppp1cc, Ppp2r1b, Prc1, Prdx1, Prdx2, Psma6, Psmb10, Psmb7, Psmd11, Psmd3, Psme1, Ptgr1, Pts, Rab11a, Rack1, Ran, Rarres2, Rbm3, Rfx7, RGD1561181, RGD1563521, Rheb, Rhoc, Rnaset2,
Rnf5, Rnh1, Rpl10, Rpl10a, Rpl12, Rpl18, Rpl6, Rps10, Rps15, Rps19, Rps5, Rps7-ps20, Rps8, Rraga, Rsad2, Rtl8a, S100a16, Samm50, Sar1b, Sctr, Sdcbp, Sec22b, Selenof, Selenow, Serp1,
Sf3b2, Sft2d1, Shisa5, Skap2, Slc17a5, Slc31a2, Slc37a4, Slc3a2, Slc49a4, Slc4a4, Slc7a7, Spp1, Sptbn1, Srsf5, Srxn1, Ssr2, Sub1, Dst, Supt16h, Tagln2, Taldo1, Tarbp2, Tbce, Tceal9, Tcp1,
Tgif1, Thada, Timm13, Tjp1, Tle5, Tmed7, Tmem14c, Tmem205, Tmem256, Tmem50a, Tmt1a, Tns1, Tpm4, Trappc6a, Trir, Ttyh3, Tuba1b, Tubb4b, Tubb5, Txn1, Txndc15, Tyrobp, Ube2z, Ucp1, Ugdh,
UGT1A6, Ugt2b7, Umod, Unc50, Use1, Uso1, Usp3, Usp5, Vdac2, Vps29, Wbp2, Wfdc2, Wls, Ypel3, Ywhah, Zfp36l2, Zfp746

Down-regulated or lower (282):
Mrps5, Slc22a1, S100a4, Tollip, Acta2, Calb1, Mrpl21, Vegfa, Park7, Smad5, Ccn2, Babam1, Tpcn1, Nit1, Rida, Cx3cl1, Mgat3, Bud31, Btf3, Rbm39, Nlgn2, G6pc1, Lactb2, Pecr, Papss1,
Cisd1, Pgap6, Fuca1, Pacc1, Puf60, Cd74, Gadd45a, Hipk1, Atp5mf, Atp5f1c, Pcca, Upb1, Slc7a12, Acadl, Tprg1l, Rab17, LOC690109, Selenop, Ctsl, Osgin1, Sparc, Tff3, Prodh2, Ndufv2, Mrpl11,
Hspe1, Igfbp3, Cyb5a, Cnn3, Gal, Glb1, Cxxc5, Nomo1, Rtcb, Atp6v1a, Guk1, Mob4, Hnmt, Ibsp, Snrnp27, Calm3, Eef1b2, Lhpp, Cdh1, Nfib, Slc22a18, Slc6a18, Commd8, Dpp4, Mgst1,
Anp32a, Tbca, Ndufb7, Prlr, Grhpr, Ghdc, Capn15, Stmn1, Sod1, Sdhd, Vdac3, Rpl32, Atp5f1a, Bex3, Src, Cwc27, Hmgn1, Ncbp1, Igfbp5, Akr1a1, Scnm1, Asic3, Decr1, Psph, Akr1b1,
Tgm2, Ehd1, Coprs, LOC103690178, Gclc, Esd, Lrp2, Ethe1, Sult1c2a, Slc22a2, Alad, Tpt1, Herpud1, Manbal, Hexa, Perp, PTHR1, Calml4, Gpx3, Fmo3, Haao, Cox18, Nrep, Rab29, Pklr,
Popdc2, Crat, Ppfia4, Anapc5, Rbpms2, Cox5a, Vps51, Pabir1, Gchfr, Ren, Galm, Aspa, Psmc2, Defb1, Rpl39, Rai14, Macrod1, Abhd17c, C1galt1c1, Cope, Hsbp1, Cox7b, Pcbp1, Adora3, Krt7,
Clpx, LOC494529, Depp1, Chst10, Cryz, Cdkn1c, Oplah, Chd1l, Ezr, Mrpl30, Urod, Msmo1, Kank1, Ggh, Ip6k1, Eif4g2, Acss2, Aadat, Hrg, Spp2, Odc1, Eci3, Zfp36l1, Tagln, Cxcl12,
Atf3, Ddc, Inhbe, Irf2bpl, Per1, Wsb2, Slc27a2, Acy1, Atp5po, Atp5mc1, Eif3h, L3hypdh, Pgcka1, Mrpl41, Rbis, Snw1, Camk2n1, Fbxw5, Vkorc1, Mrfap1, Egf, Tacr1, Ubl3, Ankrd13c, Cryab,
Slco1a1, Mif, Mrps35, Psma5, Sostdc1, Mrpl18, Mrpl42, Ldhb, Timm10, Cyp2e1, Nudt4, Pah, Ccng1, Sumo3, Dcxr, Gdi2, Isyna1, Sat2, C10h5orf15, Nme2, Apcs, Slc19a1, Psma4, Bckdhb, Fahd2a,
Fxyd2, Glod5, Map4k3, Cycs, Retsat, Apoo, Bkgd, Hnrnpm, Comt, Rps11, Rbm8a, Sert1, Glul, Btg2, Mrpl27, Rps17, Sypl1, Pdcd2, Cdipt, Kiaa1191, Ndufb10, Palm2akap2, Psat1, Gamt, Ndufa3,
Slc3a1, Acyp1, Gucy1b2, Hmga2, Cib1, Pxmp2, Acads, Rps20, Slc25a30, Mccc1, Ppp2cb, Enpep, Psmb3, Rps6, Tmem183a, Arl8b, Atp13a1, Ctsh, Lamp1, Med1, Eef2, Dus1l, Prph, Aldh6a1, Pdzd11,
Dapk1, Fos, Hspa5, Ndufb5, Acat1, Galnt11, Khk
